Organism: Homo sapiens
Source: Harmonizome dataset LINCS L1000 CMAP Signatures of Differentially Expressed Genes for Small Molecules
Set type: small molecule perturbation
Association: gene-small molecule associations by differential expression of gene following small molecule perturbation
Measurement: gene expression by L1000 assay

Increased expression (96):
IMPA2, H2BC5, MMP1, AREG, WIPI1, RUFY3, GDPD5, POLG2, SAT1, MACF1, NR4A3, GSTM3, STAT1, NPIPB3, CRISPLD2, NEFL, DLX2, 1060P11.3, DMXL2, PNKP, H2BC4, CDKN1A, IGKC, NDN, BGN,
TSPYL5, KLF10, RAPGEF2, DUSP6, SERPINB9, H2BC12, CTSK, DUSP22, PRKAR2B, ODC1, H2BC6, IFI6, RAB11FIP2, CDH1, PBX3, AMFR, CA2, SPINT2, CREG1, VCL, ITGA6, SEPTIN10, RHOB, H1-2, FOS,
CPA3, DNAJC6, ATF3, STOM, SST, CITED2, MAP1A, RRAGD, LRRC15, INPP5F, CCDC85B, CTNNAL1, SPINK2, CIRBP, GPM6B, H2BC7, FERMT2, MFAP3L, SF1, H3C10, HNRNPD, LAPTM4B, CD24, ZBTB18, PALLD,
H2BC21, LPIN1, IFI27, H2BC12L, PDZD8, PAPSS1, TPD52L1, FUT4, TPST2, PEG3, H2BC9, STXBP1, H2AC6, CCDC92, ZSCAN18, FOSB, GPR137B, TSC22D2, STUB1, PLK2, PLPP3

Decreased expression (93):
A2M ACP2 ADGRG1 AKR1C3 ALDH1A3 AMIGO2 AP2B1 APOBEC3B APOC2 AQP3 ARHGDIB C3 CA1 CAMK2N1 CCDC86 CD58 CEACAM5 CFI CLCA4 COL4A2 CPM CSTA CTSH CXCL14 DHRS3
DNAJC12 EMP1 EPS8 GOLT1B GPR171 GYPC HMGA2 HNMT HPGD HSPB1 ICAM3 IGFBP3 IL1B IL1R2 IL1RN IL27RA INPP4B JADE2 KRT14 KRT15 KRT17 KRT18 LGALS3 LIPA LMNB1
LOX LPL MAL MANSC1 MAPK13 MGST2 MLLT11 MPZL2 NIBAN1 NMI NRIP1 PACSIN3 PIGB PIP POSTN PPL PRKCD PRKCH PSMB8 PTPRN2 PYROXD1 RAD23B RASGRP1 RCC1 RPS11
S100A2 S100A4 S100A6 SCD5 SCEL SEPTIN9 SFRP1 SLC27A2 SLC43A3 SLC7A5 SORBS3 SORL1 STEAP1 TF TM4SF1 TRIM2 TSPAN4 VCAN

Gene set: BRD-K54606188_(+)-JQ1_PC3_24_h_0.04_um
